Gene set: CPC006 MCF7 24H-osi-906-10.0
Species: Homo sapiens
Database: Enrichr library LINCS L1000 Chem Pert
Set type: genes differentially expressed after treatment with a drug or compound
Resource: https://clue.io/

Up-regulated or higher (56):
NOC2L, KCND3, SMC1A, MISP, SPINK2, RAC2, COMMD8, BNC2, ADH5, USP14, AMZ2, GOLGA2, ITCH, RPAP1, TEAD3, AAK1, LOC100170939, PROS1, GJD2, LHCGR, ADK, AMACR, FUBP1, SMNDC1, CASP6,
TCTA, FDFT1, AMDHD2, BAG4, PRR14, RIMS2, LAP3, KLHL9, ERGIC3, ALDOB, B3GALT1, ARFGEF2, CTTN, APBB2, METTL4, CCNA2, CAV2, SLC38A6, FOXC2, PTK2B, ELOVL6, ABCA1, AGK, CYLD, CDCA4,
CD47, C2orf68, HOMER2, CWC25, ANK1, SYNGR3

Down-regulated or lower (21):
ACTB, ARHGDIB, ARID1A, ATXN2L, CD7, CENPA, CES3, CPNE3, DAXX, DYNLL1, DYRK1B, EGFR, EXT2, GAP43, GPX7, HFE, ITGB5, PAK4, RPN1, STAT5B, TIMM17B
